Organism: Homo sapiens
Source: CM4AI KOLF21J CRISPRi Gene Perturbation Atlas, Harmonizome

Up-regulated genes (237):
MIP, BCO1, OTOF, TAS2R1, ENTHD1, FOLR1, CERKL, CD53, PPEF1, TMED3, DSG3, CLEC12A, SPRTN, MINDY4B, APBB1IP, TEX36, PLCD3, ZP1, CCDC141, KCNJ18, ARL5C, TRIP13, GBP4, NCALD, CLEC16A,
PRMT5, TNFSF9, LAIR1, NTRK2, SERTM2, PLB1, CDK5R2, CCDC166, FBXO40, SHISA4, HPGDS, WFDC11, KCNC2, ADPGK, PLIN3, HAL, ALLC, F2RL2, SMIM28, SV2C, CD160, PAX6, SLC6A20, OR56B1, TAGAP,
EDN2, OR2A5, ITM2A, RIBC1, GATA2, OC90, FUT6, MKI67, AMIGO3, GJB6, CTXN2, ZFP92, ZIC4, C1orf162, RSPH10B, MEP1B, MBOAT4, SUMO3, MOG, CIMIP2B, FGF6, NIM1K, ANGPTL5, VSTM2A, OLIG3,
ELOVL3, GYG2, OTP, FPR1, GCOM1, NUP42, CD22, NUPR1, ERFL, SMIM43, WWC3, LRRC72, LPAR5, NAB2, GPRASP3, VWA3B, TEP1, NFAM1, ACAN, SUN3, TLN1, IQSEC1, CAGE1, C16orf78, RPLP1,
ARF6, NOS3, RXFP2, MSX1, RAD51AP2, B4GALT4, TMEM132E, LAMP3, TIAM1, CCKAR, SLC7A4, TBX21, PLCZ1, SLC23A3, PGA5, DEFB1, THEM5, JSRP1, ARHGAP33, CCDC170, ATF2, IRAG2, CYTH4, LORICRIN, SLC31A2,
HLX, NUTM2D, OAZ3, PRR35, CYP1B1, OR13C3, H2BC5, ICAM4, NEDD4, NR1I3, TSC22D2, SLAMF1, PTGS2, MAP1S, MAJIN, TCHH, MMP12, SERPINE2, CALHM4, TUBA3D, C13orf46, LILRB3, MLN, ZNF512, DLX4,
ZBED6, CFAP276, PSG3, CD48, MATK, H2BC3, NTN3, CXCR4, BSX, IL5, BATF2, LAMP5, ITGAL, POTEF, GK3, ACP4, GJC2, PROX1, BCL2L15, GRM6, CAMK2A, MMEL1, H3C3, SLC35G5, ZNF57,
DEPP1, LARP1, DPH7, SLC6A2, C5orf46, MTHFR, SKOR2, DXO, MTTP, CKAP5, ACY1, IFT46, POLR2E, ALG11, GNAT1, IRF4, CNBD2, TF, PCDHA3, SIGLEC15, PRRT4, BNC2, STC1, EXOC1L, SAG,
ZNF875, LRRC3C, SLC26A4, LRRTM2, IL26, ZNF324B, ARFRP1, SCIN, SLC66A2, TEKTL1, DPEP2, TPM1, CAPN11, ZNF546, LHX1, SPHK1, FSCN2, ZNF500, OR5H14, H4C13, PBOV1, FAM3D, OXT, CPO, STXBP2,
BTBD16, IRX4, FNDC8, FZD5, AQP10, ANAPC5, SOX9, NUFIP2, TTC16, TEX12, UMODL1, ZNF99

Silenced gene: ZNF532
